Organism: Homo sapiens
Source: Enrichr library L1000 Kinase and GPCR Perturbations
Set type: genes differentially expressed after knockdown, knockout, mutation or overexpression of the named gene
Resource: https://clue.io/

Up-regulated or higher (300):
KIR2DL1 MARS1 FKSG49 NAMPT GRIN1 BZW2 MRPS22 RADX WRNIP1 ABHD18 RALGPS2 EPN3 SELENOP TNFSF15 CD244 SLC16A8 CRTAC1 CAND1 EYA3 SPTB RPS19 KRT19P2 ATXN8OS LRRC47 NXPE4
GJA8 CA5BP1 PCDHB6 SLC1A6 MASP2 C6orf62 GRIN2A LOC157562 PSMD11 MC2R CHAT BRD7P3 KIR2DS3 ADAM2 GNG13 MEPE MICALL1 RPS18 OR52A1 TNIK EZH1 LOC100129250 HTN1 MKRN7P ZBTB32
DRICH1 IL1RAPL2 THRA ECH1 IFT20 LOC399904 SLC49A3 G6PC2 SLC24A2 STN1 SLC31A2 GFRA2 SPMAP2 EIF3M GLS2 RUSF1 ADCYAP1R1 TMEM208 KLHL35 TEC OR2S2 RHPN1-AS1 ZMYM1 IGHA1 SLC1A7
AVPR1A LRRC40 NOS1 FRMD8 GPLD1 KCNG1 GPR52 CSTF1 CHRND ISG20L2 BNIP3 BRME1 IQSEC2 RBM26 DRD2 FGFR2 TAF2 OR1F1 HEATR6 GNB1L MAFK POU2F2 TUSC3 OR10J1 NOS2
PRAMEF12 RBM39 HOXB3 OR1E1 RBPJL LEP ZNF451 ETF1 ZFYVE9 LAMA1 APAF1 LAMTOR5 RRH NFIX ZNF576 GAD2 LRP6 POU3F3 CA1 TAF7 DNAAF1 NPC1 DCP2 TRPC7 SDHB
IL18BP XIAP MED12 SCO2 IKZF2 IL33R RNF139 CLPX EIF2B4 ODAD2 KLHL21 RIMS1 ALDOAP2 GOLGA8G BSDC1 TRMT2A TRPM6 KLF15 TOE1 MEF2A GABRB2 SRPK3 SOX10 SLC17A9 PSMD4
INSIG1 IGSF1 CALCR SPTBN5 DOK3 CREG1 FLJ22184 PAX4 PFDN6 ERVMER34-1 SP140 PPP2R5A RPS23 XRCC1 HIC1 PRPH2 CEBPZ DNAH17 SUGP1 SATB1 SNRPG GRM6 CTNNA3 SEC14L5 CNTLN
PTTG3P ASCL3 GPR32 SERINC1 RHCE TYW2 NR4A1 VPS45 MTMR8 CCL13 ZNF280A PPP6C MTSS2 ERGIC2 FSCN3 ULK4 LOC729164 OR1G1 RPF1 FOXJ1 NUDT2 NCKIPSD CNIH1 EDRF1 FBXO42
MMP27 FUT1 DGCR8 RNF40 STATH ZNF335 POM121L2 SS18L1 LOC100130331 AAK1 KLHL1 CCT8 KCNIP2 OR2H2 ZBTB7B PMAIP1 COX7A2 SPAG11A ENTPD7 TSC22D3 SLC66A3 AVPR2 PTGER1 RCVRN ATPAF2
DLGAP1 BOK SLC11A2 PSMC1 FOXP3 CFAP74 TUB SHOX ME2 CYP2D6 CDC50A SIGLEC6 EMC7 PDE1B ABHD6 WNT8B OR6A2 CLPB MAS1 F11 DNAH2 HTN3 WDR11 IBA57 GYG2
RPS6KA5 NUP205 NCR2 B4GALT7 NARF THRB RPL13P5 LRRC23 STRADA MGAT3 TM2D1 DCHS2 RREB1 GDF2 TACR1 ANGEL1 TRMT61A PLAC1 LOC254896 AGRN KIAA0753 FLRT1 STYXL1 IFNA21 ARR3
CDIP1 CACNG5 TAAR5 GML EEF1A2 EIPR1 ISOC1 OCLM UNC93A DNAJC13 DDO SUSD5 DGKG PRKN ABHD10 CRYGA PPP1R12B ITM2B NR2C2 SEMA6D ZZZ3 RGR LOC647070 PDE1C TRHR

Down-regulated or lower (300):
C9orf40 SHANK2 PIH1D1 OGFR ELAC1 SLC12A3 PVT1 RAB28 NPAS1 COL7A1 OPRM1 F7 SPACA1 POU3F4 ASCL2 SOX14 PIK3R2 H2AC25 SPEG RECQL5 CFP BCR PDGFB TIMM8A TLX2
SLC6A5 RFPL3S ANKRD7 UBOX5 NPAT LILRA2 ZNF592 INPP1 MYO7B SC5D MAP2K2 PRLH SLC25A13 SLC50A1 EEA1 DCTD GINS4 ARSD TRPM3 GPATCH4 DGKE ZNF668 SLIT1 NAGK LDHAL6B
KAT6A RBBP9 ZFPL1 CAVIN1 DAZAP1 RPS10 DCAF7 RAPSN CLTA TPRA1 SENP6 ACTB HABP4 DLL3 MORC1 HDGFL3 UBE2D1 MUSK PPP4R1 HSD17B14 ZFP37 PRKAR2B LAS1L KCNV2 FZR1
PML TAX1BP3 SLC22A3 MALT1 CYLC1 SLC19A1 COA1 TMEM238L THAP1 SMARCAL1 TRIM66 PMS2P3 TCP10L3 EOGT ITPA PARP6 FAM111A ZNF701 SLC25A16 TMEM259 CDK4 ASIC4 KRT35 MDM4 ADRA1A
SORBS3 NSDHL IGHG1 NCOA4 LZTS1 ANK1 TMEM38B NFKBIL1 SSRP1 CNNM3 AMDHD2 ANKRD2 CYP20A1 SLC25A42 EPHA5 AVP PYGO1 FBXO4 DKFZP434C153 PRMT2IP ZNF613 RIPPLY3 RASA3 SMARCC2 TPH1
NFKB2 MAPKAPK2 ARHGEF11 TRAPPC6A CD22 GRIN2D IQCE ZBTB6 TMEFF1 GALK1 CXCL5 CNR2 MGRN1 APEX1 PPFIA4 CBR1 TAFAZZIN EWSR1 NDUFAF5 COL4A3 CHMP1A NIN KAT2A TRIM33 ZPR1P1
THSD7A RAP2A MOS RITA1 USP39 GPR135 RASAL2 H1-1 TSGA10 ERBB3 EML3 ZBTB33 WDR25 MRPS16 EXOC5 MYH3 WASHC3 ST8SIA4 BORA SAC3D1 KCNF1 P4HA1 OPA3 IGHV5-78 CPLX2
PSEN1 SCN7A CAMK2A MAGEC3 PANX1 EXOSC4 FADS3 SNX29P2 H2AJ KLK15 TAF7L RXRB ELMO2 H4C13 ATP2B3 PCDHB17P DMP1 UGT2B28 FOXB1 DKK2 TRIO RTRAF IDI2-AS1 MSC COLEC11
CIZ1 RAD9A PTPRU CHORDC1 ZKSCAN1 ZMYM5 H2BC3 FASTKD4 SOX30 ARHGAP1 OR5I1 H3C7 GP5 OGG1 DRD4 BCAP29 MGLL POLDIP3 NOL10 BCL7C KRT84 CYLC2 BCAP31 FBP2 POGK
GMEB2 DDX49 GRM1 MIS18BP1 SLC28A3 HAND2 DMWD ZC3HAV1 AKT1 CACNA1A H2BC14 ZNF318 PRR7 HIF1AN SIRT6 ETV2 NTN3 CSDC2 SLC44A1 CATSPERG PTPRA CACNA1S CD28 HTR7P1 TCP1
KLHL22 CADPS RERE CCDC22 PYGB TRPC3 METTL16 ADAM15 RBX1 MPL NFYB TSPYL5 STAT5A GNAI2 GABARAP BEAN1 PSD4 GRN SUZ12P1 XYLB FARP2 WASHC4 SLC25A31 TJP1 PKNOX1
BTD GAR1 URM1 LINC00328 KCNQ4 PRSS23 GP2 SZRD1 BCL3 ABCD2 RIF1 HUS1 DENND2D EFNA2 ILK IRGC H3C1 STAMBPL1 VRK1 AP4E1 CDK5RAP3 TG DBT PBRM1 HBB

Set: FLT4 knockdown 96h MCF7
